Gene set: CRCGN011_HEPG2_24H:N17
Species: Homo sapiens
Database: Harmonizome dataset Carcinogenome Chemical Perturbation Carcinogenicity Signatures
Description: 2-(4-amino-2-nitroanilino)ethanol 1.33 um perturbation at 24 h in HEPG2 (Carcinogenome)
Set type: small molecule perturbation
Association: gene-small molecule perturbation associations by differential expression of gene following small molecule perturbation
Measurement: gene expression by L1000 assay

Increased expression (34):
GNAI1 CHMP6 NMU ABCC5 LCN2 E2F2 GPER1 MICALL1 CASP10 VGLL4 ADGRE5 TIAM1 JADE2 CHN1 KLHL9 SRC DUOX2 SCN3A DYRK3 NANOS2 RLBP1 CCL4 CCNF SUSD5 CRELD2
CD40 CDC45 CYCS APOL1 EZH2 PSMB8 SNX10 NOC4L NOSIP

Decreased expression (39):
ZNF586 UGDH PCCB MRPS2 IARS2 MAP7 ST6GALNAC2 EIF5 MAPK13 OXA1L TLE1 PEG10 NR2F6 GNAS TLCD3A PCNA RALA RRP12 DEPTOR RNF167 AZGP1 ATP6V1D ERBB2 OSBPL1A IPO13
EXT1 DACT1 VEGFC EXPH5 MAP4K4 NTM SLC16A6 HMGCS2 MTX2 PADI2 ZNF134 SF3B2 NUP58 PPFIA4
